Gene list: BC-32-DI69_1uM
Species: Homo sapiens
Database: Harmonizome dataset NIBR DRUG-seq U2OS MoA Box Gene Expression Profiles
Description: Dose=1uM, 7-(4-Chlorophenyl)-6-isopropyl-2,3-dihydro-1H-1-aza-4,5-dioxa-phenanthren-8-one targeting TRPV1 (Novartis, 16749811)
Link: https://pubchem.ncbi.nlm.nih.gov/compound/16749811
Set type: drug perturbation
Association: gene-drug perturbation associations by differential expression of gene following drug perturbation
Measurement: gene expression by RNA-seq

Increased expression (79):
- RPL35 (ribosomal protein L35)
- TMSB10 (thymosin beta 10)
- RPS21 (ribosomal protein S21)
- C19orf33 (chromosome 19 open reading frame 33)
- RPS29 (ribosomal protein S29)
- RPL34 (ribosomal protein L34)
- RPLP1 (ribosomal protein lateral stalk subunit P1)
- ELOB (elongin B)
- RPS19 (ribosomal protein S19)
- RPL36 (ribosomal protein L36)
- RPLP2 (ribosomal protein lateral stalk subunit P2)
- RPS15 (ribosomal protein S15)
- RPS28 (ribosomal protein S28)
- PTGS2 (prostaglandin-endoperoxide synthase 2)
- RPS18 (ribosomal protein S18)
- RPL30 (ribosomal protein L30)
- ROMO1 (reactive oxygen species modulator 1)
- RPL37 (ribosomal protein L37)
- POLR2L (RNA polymerase II, I and III subunit L)
- RPS27 (ribosomal protein S27)
- RPL32 (ribosomal protein L32)
- COX6B1 (cytochrome c oxidase subunit 6B1)
- RPL27A (ribosomal protein L27a)
- RPL31 (ribosomal protein L31)
- CCDC142 (coiled-coil domain containing 142)
- CISD3 (CDGSH iron sulfur domain 3)
- LAMTOR4 (late endosomal/lysosomal adaptor, MAPK and MTOR activator 4)
- RPS9 (ribosomal protein S9)
- RSL24D1 (ribosomal L24 domain containing 1)
- RPL39 (ribosomal protein L39)
- UQCR10 (ubiquinol-cytochrome c reductase, complex III subunit X)
- RPS17 (ribosomal protein S17)
- RPS10 (ribosomal protein S10)
- RPL18A (ribosomal protein L18a)
- ATOX1 (antioxidant 1 copper chaperone)
- VPS28 (VPS28 subunit of ESCRT-I)
- UBL5 (ubiquitin like 5)
- UQCR11 (ubiquinol-cytochrome c reductase, complex III subunit XI)
- MRPL52 (mitochondrial ribosomal protein L52)
- MRPL41 (mitochondrial ribosomal protein L41)
- LAGE3 (L antigen family member 3)
- FAU (FAU ubiquitin like and ribosomal protein S30 fusion)
- TSTD1 (thiosulfate sulfurtransferase like domain containing 1)
- UBA52 (ubiquitin A-52 residue ribosomal protein fusion product 1)
- RUVBL2 (RuvB like AAA ATPase 2)
- CENPX (centromere protein X)
- RPL37A (ribosomal protein L37a)
- RPS15A (ribosomal protein S15a)
- SNRPD2 (small nuclear ribonucleoprotein D2 polypeptide)
- UQCC2 (ubiquinol-cytochrome c reductase complex assembly factor 2)
- PHPT1 (phosphohistidine phosphatase 1)
- COX5B (cytochrome c oxidase subunit 5B)
- C19orf53 (chromosome 19 open reading frame 53)
- RPS6KB2 (ribosomal protein S6 kinase B2)
- YIF1B (Yip1 interacting factor homolog B, membrane trafficking protein)
- MYL2 (myosin light chain 2)
- MZT2B (mitotic spindle organizing protein 2B)
- NDUFA11 (NADH:ubiquinone oxidoreductase subunit A11)
- RPL18 (ribosomal protein L18)
- PSMC3 (proteasome 26S subunit, ATPase 3)
- ZNHIT1 (zinc finger HIT-type containing 1)
- RPL13A (ribosomal protein L13a)
- UQCC3 (ubiquinol-cytochrome c reductase complex assembly factor 3)
- DGCR6L (DiGeorge syndrome critical region gene 6 like)
- RPL38 (ribosomal protein L38)
- C12orf57 (chromosome 12 open reading frame 57)
- ATP5F1E (ATP synthase F1 subunit epsilon)
- RPL35A (ribosomal protein L35a)
- TIMM17B (translocase of inner mitochondrial membrane 17B)
- HSD17B10 (hydroxysteroid 17-beta dehydrogenase 10)
- LGALS1 (galectin 1)
- RPS3 (ribosomal protein S3)
- DMAC1 (distal membrane arm assembly component 1)
- COX7A2 (cytochrome c oxidase subunit 7A2)
- RPS5 (ribosomal protein S5)
- TIMM13 (translocase of inner mitochondrial membrane 13)
- TMEM258 (transmembrane protein 258)
- NDUFA3 (NADH:ubiquinone oxidoreductase subunit A3)
- TNNI3 (troponin I3, cardiac type)

Decreased expression (9):
LRRC37B, VSIG10, MAGED1, BLMH, SEPTIN2, ADAT2, KPNB1, RNPS1, RXYLT1
